Organism: Homo sapiens
Source: Enrichr library LINCS L1000 Chem Pert
Set type: genes differentially expressed after treatment with a drug or compound
Resource: https://clue.io/

Up-regulated or higher (135):
- HOXC10 (homeobox C10)
- GOLGA8H (golgin A8 family member H)
- RNF128 (ring finger protein 128)
- HSPH1 (heat shock protein family H (Hsp110) member 1)
- CCND1 (cyclin D1)
- FABP5 (fatty acid binding protein 5)
- EXOSC4 (exosome component 4)
- SCGB1D2 (secretoglobin family 1D member 2)
- ALB (albumin)
- DEFB1 (defensin beta 1)
- SNX6 (sorting nexin 6)
- USPL1 (ubiquitin specific peptidase like 1)
- NPRL2 (NPR2 like, GATOR1 complex subunit)
- CHRDL1 (chordin like 1)
- GAS1 (growth arrest specific 1)
- CEACAM1 (CEA cell adhesion molecule 1)
- NPTX2 (neuronal pentraxin 2)
- RSL1D1 (ribosomal L1 domain containing 1)
- BLNK (B cell linker)
- GLS (glutaminase)
- PNN (pinin, desmosome associated protein)
- APOD (apolipoprotein D)
- IKZF1 (IKAROS family zinc finger 1)
- NAA16 (N-alpha-acetyltransferase 16, NatA auxiliary subunit)
- HHEX (hematopoietically expressed homeobox)
- GABRE (gamma-aminobutyric acid type A receptor subunit epsilon)
- SERPINB2 (serpin family B member 2)
- GATA3 (GATA binding protein 3)
- KRT14 (keratin 14)
- TFF1 (trefoil factor 1)
- EPCAM (epithelial cell adhesion molecule)
- IGHMBP2 (immunoglobulin mu DNA binding protein 2)
- CGRRF1 (cell growth regulator with ring finger domain 1)
- CEACAM8 (CEA cell adhesion molecule 8)
- FASTKD5 (FASTK mitochondrial RNA regulator 5)
- F5 (coagulation factor V)
- SYNE3 (spectrin repeat containing nuclear envelope family member 3)
- PIP (prolactin induced protein)
- OGT (O-linked N-acetylglucosamine (GlcNAc) transferase)
- BCL11A (BCL11 transcription factor A)
- FOXC1 (forkhead box C1)
- ANKRD10 (ankyrin repeat domain 10)
- LPAR6 (lysophosphatidic acid receptor 6)
- AKAP17A (A-kinase anchoring protein 17A)
- FABP4 (fatty acid binding protein 4)
- ADA (adenosine deaminase)
- CYP4F3 (cytochrome P450 family 4 subfamily F member 3)
- CX3CR1 (C-X3-C motif chemokine receptor 1)
- CKS2 (CDC28 protein kinase regulatory subunit 2)
- CLDN8 (claudin 8)
- HOXC6 (homeobox C6)
- ARAP2 (ArfGAP with RhoGAP domain, ankyrin repeat and PH domain 2)
- EIF5 (eukaryotic translation initiation factor 5)
- EIF1 (eukaryotic translation initiation factor 1)
- H2BC8 (H2B clustered histone 8)
- DDX3Y (DEAD-box helicase 3 Y-linked)
- DUSP6 (dual specificity phosphatase 6)
- TCN1 (transcobalamin 1)
- STX1A (syntaxin 1A)
- CYP26B1 (cytochrome P450 family 26 subfamily B member 1)
- H2BC12 (H2B clustered histone 12)
- PDE4B (phosphodiesterase 4B)
- H2AX (H2A.X variant histone)
- CCNL1 (cyclin L1)
- TRIM27 (tripartite motif containing 27)
- PSCA (prostate stem cell antigen)
- SLCO4A1 (solute carrier organic anion transporter family member 4A1)
- SEPTIN6 (septin 6)
- DEFA4 (defensin alpha 4)
- MAST4 (microtubule associated serine/threonine kinase family member 4)
- PNP (purine nucleoside phosphorylase)
- STEAP1 (STEAP family member 1)
- PAXBP1 (PAX3 and PAX7 binding protein 1)
- HSD17B11 (hydroxysteroid 17-beta dehydrogenase 11)
- CD24 (CD24 molecule)
- ADGRG2 (adhesion G protein-coupled receptor G2)
- SCAND1 (SCAN domain containing 1)
- MNDA (myeloid cell nuclear differentiation antigen)
- VGLL4 (vestigial like family member 4)
- RBM39 (RNA binding motif protein 39)
- IL1RN (interleukin 1 receptor antagonist)
- RAD9A (RAD9 checkpoint clamp component A)
- SERPINB5 (serpin family B member 5)
- RSRP1 (arginine and serine rich protein 1)
- TLE1 (TLE family member 1, transcriptional corepressor)
- PRKD2 (protein kinase D2)
- G0S2 (G0/G1 switch 2)
- N4BP2L2 (NEDD4 binding protein 2 like 2)
- CSNK2A2 (casein kinase 2 alpha 2)
- MFAP5 (microfibril associated protein 5)
- SLC5A3 (solute carrier family 5 member 3)
- CLDN10 (claudin 10)
- EREG (epiregulin)
- GAB2 (GRB2 associated binding protein 2)
- POSTN (periostin)
- CNPY3 (canopy FGF signaling regulator 3)
- RAP1GAP2 (RAP1 GTPase activating protein 2)
- BAZ1A (bromodomain adjacent to zinc finger domain 1A)
- CXCL1 (C-X-C motif chemokine ligand 1)
- CCNB1IP1 (cyclin B1 interacting protein 1)
- HSD17B2 (hydroxysteroid 17-beta dehydrogenase 2)
- PCF11 (PCF11 cleavage and polyadenylation factor subunit)
- LTF (lactotransferrin)
- MIR22HG (MIR22 host gene)
- OLFM1 (olfactomedin 1)
- PCDH9 (protocadherin 9)
- XYLT1 (xylosyltransferase 1)
- AKR1C1 (aldo-keto reductase family 1 member C1)
- PELI2 (pellino E3 ubiquitin protein ligase family member 2)
- KRT23 (keratin 23)
- BCL6 (BCL6 transcription repressor)
- CRYBG3 (crystallin beta-gamma domain containing 3)
- SCGB2A2 (secretoglobin family 2A member 2)
- OFD1 (OFD1 centriole and centriolar satellite protein)
- AKR1C2 (aldo-keto reductase family 1 member C2)
- CCL19 (C-C motif chemokine ligand 19)
- F13A1 (coagulation factor XIII A chain)
- RET (ret proto-oncogene)
- RNF24 (ring finger protein 24)
- TMT1A (thiol methyltransferase 1A)
- TGFBR3 (transforming growth factor beta receptor 3)
- FLRT2 (fibronectin leucine rich transmembrane protein 2)
- YPEL5 (yippee like 5)
- FKBP1B (FKBP prolyl isomerase 1B)
- DDX39A (DExD-box helicase 39A)
- GCH1 (GTP cyclohydrolase 1)
- NOP56 (NOP56 ribonucleoprotein)
- DHRS2 (dehydrogenase/reductase 2)
- DTX4 (deltex E3 ubiquitin ligase 4)
- PMAIP1 (phorbol-12-myristate-13-acetate-induced protein 1)
- SERPINF1 (serpin family F member 1)
- NR4A2 (nuclear receptor subfamily 4 group A member 2)
- DUSP7 (dual specificity phosphatase 7)
- COL9A3 (collagen type IX alpha 3 chain)
- RPL31 (ribosomal protein L31)

Down-regulated or lower (96):
LOXL1 MCM2 CLU B9D1 LAPTM4B MICAL2 RFTN1 ATP1B1 CD47 PCCB RBM3 F3 C1QA STAT1 POLR2E ENO1 MSMO1 PSAP GALNT7 GANAB IGFBP2 SEL1L3 B3GNT1 RRM2 BEX3
SLC16A3 KPNB1 UQCRC2 ADAM9 IGHD CIRBP LAMA3 H4C3 FNDC3B LPCAT1 CPOX APOC1 IGKV4-1 DCTD ATP2C1 LRIG1 SKIC8 COL1A2 CAPZB PDGFC TPGS2 PPIE DLD FHL2 LIG1
CSF2RB HLA-DQA1 IGKV1-5 ADH5 ACLY GTPBP8 TXNDC9 SPARC PSMD4 NUCKS1 ACOT13 THBS1 PON2 CREB3L1 IFI35 PSIP1 GALE TCIM PTGDS COL3A1 ATF3 PKIG STXBP6 IDH2 TAGLN2
PRDX2 SRGN TUBB EIF5A MCM6 FGG MARCHF6 SMC1A SDHC FOXG1 PRKDC BASP1 PCM1 TSC22D1 NIBAN1 DHCR24 SVIL TLN1 SDC4 PALLD RGS1

Gene list: LJP005 HS578T 24H-HG-5-113-01-10
